Gene set: 2,4-Dichlorophenol
Species: Homo sapiens
Database: Enrichr library Proteomics Drug Atlas 2023
Set type: proteins whose abundance changes after treatment with a compound
Resource: https://www.nature.com/articles/s41587-022-01539-0

Up-regulated or higher (146):
- ABHD13 (abhydrolase domain containing 13)
- ABHD17B (abhydrolase domain containing 17B, depalmitoylase)
- AGTPBP1 (ATP/GTP binding carboxypeptidase 1)
- ALMS1 (ALMS1 centrosome and basal body associated protein)
- ANAPC11 (anaphase promoting complex subunit 11)
- ARHGAP45 (Rho GTPase activating protein 45)
- ARMCX5 (armadillo repeat containing X-linked 5)
- ASNSD1 (asparagine synthetase domain containing 1)
- ATMIN (ATM interactor)
- ATP8B1 (ATPase phospholipid transporting 8B1)
- B4GALT2 (beta-1,4-galactosyltransferase 2)
- BDNF (brain derived neurotrophic factor)
- BET1 (Bet1 golgi vesicular membrane trafficking protein)
- BID (BH3 interacting domain death agonist)
- BMP4 (bone morphogenetic protein 4)
- BRK1 (BRICK1 subunit of SCAR/WAVE actin nucleating complex)
- C2CD3 (C2 domain containing 3 centriole elongation regulator)
- CALHM2 (calcium homeostasis modulator family member 2)
- CBY1 (chibby 1, beta catenin antagonist)
- CCDC170 (coiled-coil domain containing 170)
- CCDC82 (coiled-coil domain containing 82)
- CCDC97 (coiled-coil domain containing 97)
- CELSR3 (cadherin EGF LAG seven-pass G-type receptor 3)
- CENPT (centromere protein T)
- CLASP1 (cytoplasmic linker associated protein 1)
- CLCN3 (Cl-/H+ antiporter 3)
- CPNE5 (copine 5)
- CRTC3 (CREB regulated transcription coactivator 3)
- CTHRC1 (collagen triple helix repeat containing 1)
- CYLD (CYLD lysine 63 deubiquitinase)
- DGKH (diacylglycerol kinase eta)
- EIF4EBP1 (eukaryotic translation initiation factor 4E binding protein 1)
- EIF4EBP2 (eukaryotic translation initiation factor 4E binding protein 2)
- EPG5 (ectopic P-granules 5 autophagy tethering factor)
- F8A1 (coagulation factor VIII associated 1)
- FAN1 (FANCD2 and FANCI associated nuclease 1)
- FANCE (FA complementation group E)
- FBXL17 (F-box and leucine rich repeat protein 17)
- FBXL3 (F-box and leucine rich repeat protein 3)
- FLCN (folliculin)
- FTL (ferritin light chain)
- GALNT4 (polypeptide N-acetylgalactosaminyltransferase 4)
- GDPGP1 (GDP-D-glucose phosphorylase 1)
- GINM1 (glycosylated integral membrane protein 1)
- GJB3 (gap junction protein beta 3)
- GREB1 (growth regulating estrogen receptor binding 1)
- GRTP1 (growth hormone regulated TBC protein 1)
- GTF2A1 (general transcription factor IIA subunit 1)
- HCFC2 (host cell factor C2)
- HEMK2 (HemK methyltransferase 2, ETF1 glutamine and histone H4 lysine)
- HMGXB3 (HMG-box containing 3)
- HOXB9 (homeobox B9)
- IFT57 (intraflagellar transport 57)
- IKBKG (inhibitor of nuclear factor kappa B kinase regulatory subunit gamma)
- ING4 (inhibitor of growth family member 4)
- JUN (Jun proto-oncogene, AP-1 transcription factor subunit)
- KIF16B (kinesin family member 16B)
- LCORL (ligand dependent nuclear receptor corepressor like)
- LDB1 (LIM domain binding 1)
- LOXL2 (lysyl oxidase like 2)
- LRFN3 (leucine rich repeat and fibronectin type III domain containing 3)
- LSM1 (LSM1 homolog, mRNA degradation associated)
- LYRM1 (LYR motif containing 1)
- MCRIP2 (MAPK regulated corepressor interacting protein 2)
- MDP1 (magnesium dependent phosphatase 1)
- MED8 (mediator complex subunit 8)
- MIER2 (MIER family member 2)
- MKS1 (MKS transition zone complex subunit 1)
- MRPL50 (mitochondrial ribosomal protein L50)
- MTSS2 (MTSS I-BAR domain containing 2)
- MYH15 (myosin heavy chain 15)
- NCOR1 (nuclear receptor corepressor 1)
- NDUFAB1 (NADH:ubiquinone oxidoreductase subunit AB1)
- NFE2L1 (NFE2 like bZIP transcription factor 1)
- NHEJ1 (non-homologous end joining factor 1)
- PCLO (piccolo presynaptic cytomatrix protein)
- PDZD11 (PDZ domain containing 11)
- PHACTR2 (phosphatase and actin regulator 2)
- PHF13 (PHD finger protein 13)
- PIGX (phosphatidylinositol glycan anchor biosynthesis class X)
- PLEKHN1 (pleckstrin homology domain containing N1)
- PLPP6 (phospholipid phosphatase 6)
- PLSCR1 (phospholipid scramblase 1)
- POLR2I (RNA polymerase II subunit I)
- PRDM4 (PR/SET domain 4)
- PSMC3IP (PSMC3 interacting protein)
- PTRHD1 (peptidyl-tRNA hydrolase domain containing 1)
- PWWP3A (PWWP domain containing 3A, DNA repair factor)
- PXDN (peroxidasin)
- QKI (QKI, KH domain containing RNA binding)
- RAD51D (RAD51 paralog D)
- RASSF3 (Ras association domain family member 3)
- RBAK (RB associated KRAB zinc finger)
- RCAN1 (regulator of calcineurin 1)
- RETREG2 (reticulophagy regulator family member 2)
- RFLNB (refilin B)
- RGS19 (regulator of G protein signaling 19)
- RNF146 (ring finger protein 146)
- ROGDI (rogdi atypical leucine zipper)
- RUSC2 (RUN and SH3 domain containing 2)
- S100A5 (S100 calcium binding protein A5)
- SARAF (store-operated calcium entry associated regulatory factor)
- SARDH (sarcosine dehydrogenase)
- SDR16C5 (short chain dehydrogenase/reductase family 16C member 5)
- SIPA1L2 (signal induced proliferation associated 1 like 2)
- SKA2 (spindle and kinetochore associated complex subunit 2)
- SLC12A4 (solute carrier family 12 member 4)
- SLC12A6 (solute carrier family 12 member 6)
- SLC25A44 (solute carrier family 25 member 44)
- SLC35A3 (solute carrier family 35 member A3)
- SMYD4 (SET and MYND domain containing 4)
- SNAP47 (synaptosome associated protein 47)
- SPIRE1 (spire type actin nucleation factor 1)
- SRD5A3 (steroid 5 alpha-reductase 3)
- SRPX (sushi repeat containing protein X-linked)
- STC2 (stanniocalcin 2)
- SULT1A1 (sulfotransferase family 1A member 1)
- SYN2 (synapsin II)
- SYT7 (synaptotagmin 7)
- TAF1B (TATA-box binding protein associated factor, RNA polymerase I subunit B)
- TAF1D (TATA-box binding protein associated factor, RNA polymerase I subunit D)
- TANC2 (tetratricopeptide repeat, ankyrin repeat and coiled-coil containing 2)
- TCEANC2 (transcription elongation factor A N-terminal and central domain containing 2)
- TCIRG1 (T cell immune regulator 1, ATPase H+ transporting V0 subunit a3)
- TEC (tec protein tyrosine kinase)
- TESK1 (testis associated actin remodelling kinase 1)
- TGDS (TDP-glucose 4,6-dehydratase)
- THEMIS2 (thymocyte selection associated family member 2)
- TMEM222 (transmembrane protein 222)
- TMTC2 (transmembrane O-mannosyltransferase targeting cadherins 2)
- TPM1 (tropomyosin 1)
- TSPOAP1 (TSPO associated protein 1)
- TTC8 (tetratricopeptide repeat domain 8)
- UNC13A (unc-13 homolog A)
- UNC13B (unc-13 homolog B)
- VIM (vimentin)
- VPS54 (VPS54 subunit of GARP complex)
- ZBED2 (zinc finger BED-type containing 2)
- ZC3H10 (zinc finger CCCH-type containing 10)
- ZDHHC18 (zDHHC palmitoyltransferase 18)
- ZHX2 (zinc fingers and homeoboxes 2)
- ZNF114 (zinc finger protein 114)
- ZNF227 (zinc finger protein 227)
- ZNF483 (zinc finger protein 483)
- ZNF669 (zinc finger protein 669)
- ZWINT (ZW10 interacting kinetochore protein)

Down-regulated or lower (141):
OSBPL2, CPPED1, VCF1, JMJD8, WASHC3, IGFBP6, ARG2, SYNGR2, TNFAIP1, ABHD2, AMDHD1, STARD3NL, ZNF692, RXRG, VAMP4, ZNF888, COX7A2, SLC35C1, TMEM263, IFIH1, ARHGDIB, LTO1, PJA1, HLA-F, KDELR1,
ANKRD36C, UPF3A, ZNF77, RIOX1, CMTM4, CYB5R2, FBXO17, SGK3, FER1L5, DUOX1, KLHDC3, ZNF444, PCGF3, ATP6V0D1, TBC1D20, NAXD, RNF130, FBXL20, BBS4, NRP1, PPTC7, ZNF729, PSIP1, ZNF428, LRFN1,
SLC1A1, PVR, COL14A1, CASP9, TCOF1, FBXL8, NEU1, SGTB, NR1D2, PDE8A, LENG9, MGRN1, MAP2, OSTM1, PGPEP1, FAM120C, BAIAP2, RBM15B, RBPJL, OTC, SP6, RAB5IF, MMACHC, KDELR2, DAAM1,
DIP2C, OGDHL, PKD2, DERPC, FGFR1OP2, SBNO2, PAK5, RGL3, RNF170, AMPD1, DCLRE1B, NKAPD1, UBN2, MTUS2, CST6, GPN2, SEMA6B, COMMD5, TSPYL4, SEPTIN7, MAN2A2, NOLC1, SRCIN1, DNAH5, RNF126,
ZNF624, PRDM15, MED22, FHIT, SIRT3, DTD2, RPGR, RDH10, ADAM19, H1-4, CD82, ZFYVE26, MT1X, TNFRSF21, PACSIN1, SPATA20, NKAP, RBM4B, NUDT18, PPP1R15A, SUCLG2, PLEKHG2, TXNDC11, ELL2, USP30,
CAMKK1, ZNF618, TMEM40, IRF2, WDR59, CDPF1, TLL2, ADAT1, CCND3, SLC43A2, NFYB, ONECUT2, FKBP1A, ZNF3, SULF2, SDCCAG8
